Gene list: BRD-K03015355_-666_MCF7_6.0_h_10.0_um
Species: Homo sapiens
Database: Harmonizome dataset LINCS L1000 CMAP Signatures of Differentially Expressed Genes for Small Molecules
Set type: small molecule perturbation
Association: gene-small molecule associations by differential expression of gene following small molecule perturbation
Measurement: gene expression by L1000 assay

Increased expression (66):
- 1060P11.3
- ARID4B (AT-rich interaction domain 4B)
- BCL2 (BCL2 apoptosis regulator)
- BEX1 (brain expressed X-linked 1)
- CCN2 (cellular communication network factor 2)
- CD24 (CD24 molecule)
- CD55 (CD55 molecule (Cromer blood group))
- CDKN1B (cyclin dependent kinase inhibitor 1B)
- CEACAM6 (CEA cell adhesion molecule 6)
- CEMIP2 (cell migration inducing hyaluronidase 2)
- COL1A1 (collagen type I alpha 1 chain)
- CPD (carboxypeptidase D)
- CPE (carboxypeptidase E)
- CXCL9 (C-X-C motif chemokine ligand 9)
- CXCR4 (C-X-C motif chemokine receptor 4)
- DEFA4 (defensin alpha 4)
- DEPTOR (DEP domain containing MTOR interacting protein)
- DSP (desmoplakin)
- DUSP4 (dual specificity phosphatase 4)
- FADS1 (fatty acid desaturase 1)
- GAS1 (growth arrest specific 1)
- GDPD5 (glycerophosphodiester phosphodiesterase domain containing 5)
- GUSBP11 (GUSB pseudogene 11)
- H2AC6 (H2A clustered histone 6)
- HMGCR (3-hydroxy-3-methylglutaryl-CoA reductase)
- HOXA5 (homeobox A5)
- IER3 (immediate early response 3)
- IFITM3 (interferon induced transmembrane protein 3)
- IGFBP3 (insulin like growth factor binding protein 3)
- IGKV4-1 (immunoglobulin kappa variable 4-1)
- IGLV2-23 (immunoglobulin lambda variable 2-23)
- IGLV3-19 (immunoglobulin lambda variable 3-19)
- IMPA2 (inositol monophosphatase 2)
- INSIG1 (insulin induced gene 1)
- IRS2 (insulin receptor substrate 2)
- LPGAT1 (lysophosphatidylglycerol acyltransferase 1)
- LYZ (lysozyme)
- MAGEA3 (MAGE family member A3)
- MBTPS1 (membrane bound transcription factor peptidase, site 1)
- MMP12 (matrix metallopeptidase 12)
- MSMO1 (methylsterol monooxygenase 1)
- MT1E (metallothionein 1E)
- MT1F (metallothionein 1F)
- MT1G (metallothionein 1G)
- MT1H (metallothionein 1H)
- MT1HL1 (metallothionein 1H like 1)
- MT1X (metallothionein 1X)
- MT2A (metallothionein 2A)
- MYC (MYC proto-oncogene, bHLH transcription factor)
- NFATC3 (nuclear factor of activated T cells 3)
- PDCD4 (programmed cell death 4)
- PEG10 (paternally expressed 10)
- PERP (p53 apoptosis effector related to PMP22)
- PLCB4 (phospholipase C beta 4)
- POSTN (periostin)
- PSPH (phosphoserine phosphatase)
- RAP1GAP (RAP1 GTPase activating protein)
- RBP1 (retinol binding protein 1)
- SCG2 (secretogranin II)
- SERPINB9 (serpin family B member 9)
- SIK1 (salt inducible kinase 1)
- SPARC (secreted protein acidic and cysteine rich)
- TCEA2 (transcription elongation factor A2)
- TFAP2A (transcription factor AP-2 alpha)
- TFF3 (trefoil factor 3)
- TMPRSS3 (transmembrane serine protease 3)

Decreased expression (14):
- AUTS2 (activator of transcription and developmental regulator AUTS2)
- GPM6B (glycoprotein M6B)
- NFKBIA (NFKB inhibitor alpha)
- DDX3Y (DEAD-box helicase 3 Y-linked)
- NAT1 (N-acetyltransferase 1)
- TNFSF10 (TNF superfamily member 10)
- DDB2 (damage specific DNA binding protein 2)
- CLIC4 (CLIC family member 4)
- PXDN (peroxidasin)
- HPGD (15-hydroxyprostaglandin dehydrogenase)
- IGF2BP3 (insulin like growth factor 2 mRNA binding protein 3)
- PDGFA (platelet derived growth factor subunit A)
- RPS4Y1 (ribosomal protein S4 Y-linked 1)
- RPP38 (ribonuclease P/MRP subunit p38)
